Organism: Homo sapiens
Source: Harmonizome dataset Tahoe Therapeutics Tahoe 100M Perturbation Atlas
Set type: drug perturbation
Association: gene-drug perturbation associations by differential expression of gene following drug perturbation
Measurement: gene expression by RNA-seq

Increased expression (100):
FN1, MYH9, HSP90AB1, ASPH, HNRNPA1, NDRG1, HSP90B1, CALR, NPM1, YWHAZ, LDHA, PABPC1, ELL2, HSPA5, HMGB2, DCBLD2, MAL2, CTNNB1, APLP2, BHLHE40, HNRNPA2B1, EEF2, LAMC2, CCNL1, DSCAM,
HSPA8, TOP2A, ATP1B1, LAMB3, HSP90AA1, TMSB4X, HNRNPDL, TPM3, HNRNPH1, NAMPT, SFTPA2, TFG, SLC38A1, BNIP3L, ARRDC3, HNRNPU, PGK1, ERO1A, MARCHF6, CTSB, EEF1A1, EPCAM, ADAM9, SPAG9, RAD21,
SPTBN1, CSDE1, ITGB1, CLINT1, MCL1, NUP58, CD46, PDIA6, SET, KDM6A, CANX, ANXA1, PRRC2C, CDC73, FNDC3B, FAM3C, TSC22D2, CALM2, APP, MATR3, PAPOLA, ANXA5, RPL23, FXR1, MYO6,
KDM3A, DYRK1A, TNPO1, EIF4G2, PCBP2, PLEC, NCKAP1, SF3B1, MSMO1, USP9X, TRA2A, MKI67, ERRFI1, CNN3, TBL1XR1, PTP4A2, HIF1A, ANLN, ALCAM, EIF4G1, RBPJ, KMT2E, NAP1L1, TXNRD1, MBNL1

Decreased expression (100):
- GAPDH (glyceraldehyde-3-phosphate dehydrogenase)
- POTEF (POTE ankyrin domain family member F)
- ACTG1 (actin gamma 1)
- IFI27 (interferon alpha inducible protein 27)
- IGFBP3 (insulin like growth factor binding protein 3)
- IFI16 (interferon gamma inducible protein 16)
- PARP14 (poly(ADP-ribose) polymerase family member 14)
- FTL (ferritin light chain)
- WSB1 (WD repeat and SOCS box containing 1)
- TMSB10 (thymosin beta 10)
- TPT1 (tumor protein, translationally-controlled 1)
- RPS6 (ribosomal protein S6)
- ISG15 (ISG15 ubiquitin like modifier)
- GOLGB1 (golgin B1)
- IFITM3 (interferon induced transmembrane protein 3)
- ZFP36L1 (ZFP36 like 1 zinc finger CCCH-type)
- RPS8 (ribosomal protein S8)
- AHNAK (AHNAK nucleoprotein)
- MX2 (MX dynamin like GTPase 2)
- DDX60 (DExD/H-box helicase 60)
- RAD51B (RAD51 paralog B)
- F3 (coagulation factor III, tissue factor)
- RPLP1 (ribosomal protein lateral stalk subunit P1)
- CCND1 (cyclin D1)
- HLA-B (major histocompatibility complex, class I, B)
- RPL28 (ribosomal protein L28)
- HSPB1 (heat shock protein family B (small) member 1)
- LIMCH1 (LIM and calponin homology domains 1)
- IFI6 (interferon alpha inducible protein 6)
- MAML2 (mastermind like transcriptional coactivator 2)
- LY6E (lymphocyte antigen 6 family member E)
- RPS29 (ribosomal protein S29)
- ARHGEF3 (Rho guanine nucleotide exchange factor 3)
- S100A9 (S100 calcium binding protein A9)
- ZBTB20 (zinc finger and BTB domain containing 20)
- RPS14 (ribosomal protein S14)
- MX1 (MX dynamin like GTPase 1)
- P4HB (prolyl 4-hydroxylase subunit beta)
- CTSD (cathepsin D)
- NAV2 (neuron navigator 2)
- RPS15 (ribosomal protein S15)
- RAI14 (retinoic acid induced 14)
- RPLP2 (ribosomal protein lateral stalk subunit P2)
- HMGA1 (high mobility group AT-hook 1)
- INPP4B (inositol polyphosphate-4-phosphatase type II B)
- FHIT (fragile histidine triad diadenosine triphosphatase)
- RPL35A (ribosomal protein L35a)
- RPS10 (ribosomal protein S10)
- SAMD4A (sterile alpha motif domain containing 4A)
- MAP3K13 (mitogen-activated protein kinase kinase kinase 13)
- EFNA5 (ephrin A5)
- IFIH1 (interferon induced with helicase C domain 1)
- KDM5B (lysine demethylase 5B)
- RPL19 (ribosomal protein L19)
- PFKFB4 (6-phosphofructo-2-kinase/fructose-2,6-biphosphatase 4)
- CD2AP (CD2 associated protein)
- PPP2R3A (protein phosphatase 2 regulatory subunit B''alpha)
- ETV6 (ETS variant transcription factor 6)
- KRT19 (keratin 19)
- RPS23 (ribosomal protein S23)
- DDX60L (DExD/H-box 60 like)
- FBXO32 (F-box protein 32)
- SAMD12 (sterile alpha motif domain containing 12)
- DTNA (dystrobrevin alpha)
- RAB11FIP1 (RAB11 family interacting protein 1)
- RNF213 (ring finger protein 213)
- VIM (vimentin)
- WARS1 (tryptophanyl-tRNA synthetase 1)
- SEC22A (SEC22 homolog A, vesicle trafficking protein)
- RIGI (RNA sensor RIG-I)
- BPTF (bromodomain PHD finger transcription factor)
- ANKIB1 (ankyrin repeat and IBR domain containing 1)
- SCFD1 (sec1 family domain containing 1)
- RBM47 (RNA binding motif protein 47)
- ATXN1 (ataxin 1)
- RPL38 (ribosomal protein L38)
- NT5C2 (5'-nucleotidase, cytosolic II)
- EMP1 (epithelial membrane protein 1)
- AP3B1 (adaptor related protein complex 3 subunit beta 1)
- UQCRB (ubiquinol-cytochrome c reductase binding protein)
- EXOC4 (exocyst complex component 4)
- RSF1 (remodeling and spacing factor 1)
- SOX4 (SRY-box transcription factor 4)
- RPS27A (ribosomal protein S27a)
- SEC24D (SEC24 homolog D, COPII component)
- SEC24A (SEC24 homolog A, COPII component)
- EXT1 (exostosin glycosyltransferase 1)
- BBX (BBX high mobility group box domain containing)
- HMGB1 (high mobility group box 1)
- TM4SF1 (transmembrane 4 L six family member 1)
- TEAD1 (TEA domain transcription factor 1)
- LRMDA (leucine rich melanocyte differentiation associated)
- PGBD5 (piggyBac transposable element derived 5)
- SUPT3H (SPT3 homolog, SAGA and STAGA complex component)
- COXFA4L3 (cytochrome c oxidase associated subunit FA4L3)
- CUX1 (cut like homeobox 1)
- SHISA5 (shisa family member 5)
- SAMHD1 (SAM and HD domain containing deoxynucleoside triphosphate triphosphohydrolase 1)
- IMMP2L (inner mitochondrial membrane peptidase subunit 2)
- STAT1 (signal transducer and activator of transcription 1)

Set: Ataluren_NCI-H2347
Ataluren perturbation in NCI-H2347 cell line (Tahoe Therapeutics)
